Organism: Homo sapiens
Source: Harmonizome dataset Tahoe Therapeutics Tahoe 100M Perturbation Atlas
Set type: drug perturbation
Association: gene-drug perturbation associations by differential expression of gene following drug perturbation
Measurement: gene expression by RNA-seq

Increased expression (100):
AKAP12, COL6A3, STC1, FNDC3B, HSP90AB1, PLOD2, DGKD, NDRG1, SMAD3, EGFR, LOX, LOXL2, CXCL8, MYH9, KCNMA1, MACF1, PPFIBP1, GBE1, IGF2BP3, ATP13A3, ERRFI1, TRIO, COL5A1, ETS1, NEDD4L,
EEF2, CALD1, SERPINE1, SLC6A6, FLNA, ASPH, KLF7, SAMD4A, RPL3, NFE2L1, TLN1, MYOF, NAMPT, ELL2, TNIP1, HIVEP2, ANO6, ZNF841, GOLGB1, MAP4K4, HDAC9, WWTR1, MSN, HSPA8, ITGA3,
HELZ, HUWE1, SRP54, ANKRD36, CLTC, ACTN1, AFF1, ABCA1, TXNIP, RPL4, CORO1C, SHB, DOCK5, OGA, FAM13A, PCBP3, LOC112694756, PRELID2, PHF3, PMM2, INSIG2, MICAL2, ZNF451, FAM219A, SLC2A1,
UBA6, YEATS2, AHNAK, TTC3, CALU, VMP1, PLEC, MARCHF6, TPM3, HYOU1, PJA2, NAV2, NOTCH2, PKM, NPC1, ZNF638, GNAI3, BNIP3L, SPTBN1, TNNC1, BACE2, DSCAM, AVL9, FAM114A1, RTN4

Decreased expression (100):
TMSB10, GAPDH, VIM, FTL, NALF1, HSPA5, MT2A, B2M, PTMA, RPS6, ZC3HAV1, RPL35A, RPS8, RPLP1, HLA-B, FN1, GRB10, RPS19, TPT1, RPL37A, RPL28, RPL34, NUCKS1, NLGN1, RPL12,
RPLP2, SEMA3A, GNAS, RPS13, LGALS1, SEC61G, SLC7A11, RPL9, PDE4D, EIF1, RPS23, S100A6, S100A10, RPL31, RPS25, RPL36, RPL19, RPL32, PMAIP1, IGF2, S100A9, RPL23, CHCHD2, RPS27A, ACTG1,
RPS24, AHR, PTCHD4, CLMP, HIP1, RPL35, RPS5, RPS12, PRSS23, BMPR2, PTPRG, RPS27, GDF15, KCNQ5, RPL37, RPS21, ASTN2, RPS3, RPS16, RPS11, TPM4, SEPTIN7, COXFA4, IFIT2, PTK2,
NAP1L1, EDIL3, RPL7A, CBX3, RPL17-C18orf32, ZNF804A, RPS17, HMGB1, VDAC1, WSB1, SMC4, IFIT3, FBXO11, VTI1A, RPLP0, GARS1, GPHN, RPS20, RPL26, TMSB4X, TOP2A, CD99, ENO1, MT1X, LAMB1

Gene list: Imiquimod (hydrochloride)_H4
Imiquimod (hydrochloride) perturbation in H4 cell line (Tahoe Therapeutics)
